Organism: Mus musculus
Source: Enrichr library Drug Perturbations from GEO 2014
Set type: genes differentially expressed after treatment with a drug or compound
Resource: http://www.ncbi.nlm.nih.gov/geo/

Up-regulated or higher (112):
- 2300009A05Rik (RIKEN cDNA 2300009A05 gene)
- Aco1 (aconitase 1)
- Actn2 (actinin alpha 2)
- Anapc16 (anaphase promoting complex subunit 16)
- Anp32b (acidic nuclear phosphoprotein 32 family member B)
- Ap4s1 (adaptor-related protein complex AP-4, sigma 1)
- Arln (allregulin)
- Arsb (arylsulfatase B)
- Atp5f1d (ATP synthase F1 subunit delta)
- Atp5mc2 (ATP synthase membrane subunit c locus 2)
- Bacc1 (BPTF associated chromatin complex component 1)
- BC003965
- Bcas2 (BCAS2 pre-mRNA processing factor)
- Bccip (BRCA2 and CDKN1A interacting protein)
- Btnl10 (butyrophilin-like 10)
- C1galt1c1 (C1GALT1-specific chaperone 1)
- Camsap3 (calmodulin regulated spectrin-associated protein family, member 3)
- Cd99 (CD99 antigen)
- Cdc42ep3 (CDC42 effector protein 3)
- Cdk1 (cyclin dependent kinase 1)
- Cenpk (centromere protein K)
- Cklf (chemokine-like factor)
- Cks2 (CDC28 protein kinase regulatory subunit 2)
- Cngb3 (cyclic nucleotide gated channel beta 3)
- Cnn3 (calponin 3, acidic)
- Cox5a (cytochrome c oxidase subunit 5A)
- Cox6a1 (cytochrome c oxidase subunit 6A1)
- Cox6b1 (cytochrome c oxidase, subunit 6B1)
- Cox8a (cytochrome c oxidase subunit 8A)
- Cwc25 (CWC25 spliceosome-associated protein)
- Cyc1 (cytochrome c-1)
- Ddt (D-dopachrome tautomerase)
- Defb11 (defensin beta 11)
- Dek (DEK proto-oncogene)
- Depdc1a (DEP domain containing 1a)
- Dhx36 (DEAH-box helicase 36)
- Dpm3 (dolichyl-phosphate mannosyltransferase polypeptide 3)
- Dut (deoxyuridine triphosphatase)
- Ect2 (epithelial cell transforming 2)
- Eif3k (eukaryotic translation initiation factor 3, subunit K)
- Ero1a (endoplasmic reticulum oxidoreductase 1 alpha)
- Esco2 (establishment of sister chromatid cohesion N-acetyltransferase 2)
- F13a1 (coagulation factor XIII, A1 subunit)
- Fcho1 (FCH domain only 1)
- Gin1 (gypsy retrotransposon integrase 1)
- Gng5 (G protein subunit gamma 5)
- Gpx1 (glutathione peroxidase 1)
- Gulp1 (GULP, engulfment adaptor PTB domain containing 1)
- H2ax (H2A.X variant histone)
- Hint1 (histidine triad nucleotide binding protein 1)
- Hmgb3 (high mobility group box 3)
- Hmgn2 (high mobility group nucleosomal binding domain 2)
- Hnrnpr (heterogeneous nuclear ribonucleoprotein R)
- Iigp1 (interferon inducible GTPase 1)
- Krt84 (keratin 84)
- Krtcap2 (keratinocyte associated protein 2)
- Lsm4 (LSM4 homolog, U6 small nuclear RNA and mRNA degradation associated)
- Mc4r (melanocortin 4 receptor)
- Med28 (mediator complex subunit 28)
- Mrpl52 (mitochondrial ribosomal protein L52)
- Ms4a6b (membrane-spanning 4-domains, subfamily A, member 6B)
- Mtcp1 (mature T cell proliferation 1)
- Mup2 (major urinary protein 2)
- Naa38 (N(alpha)-acetyltransferase 38, NatC auxiliary subunit)
- Ndufa5 (NADH:ubiquinone oxidoreductase subunit A5)
- Ndufb2 (NADH:ubiquinone oxidoreductase subunit B2)
- Ndufb4 (NADH:ubiquinone oxidoreductase subunit B4)
- Ndufc2 (NADH:ubiquinone oxidoreductase subunit C2)
- Ndufs7 (NADH:ubiquinone oxidoreductase core subunit S7)
- Ndufv2 (NADH:ubiquinone oxidoreductase core subunit V2)
- Nrarp (Notch-regulated ankyrin repeat protein)
- Nudt21 (nudix hydrolase 21)
- Nup37 (nucleoporin 37)
- Ostc (oligosaccharyltransferase complex subunit (non-catalytic))
- Park7 (Parkinson disease (autosomal recessive, early onset) 7)
- Pcbd2 (pterin 4 alpha carbinolamine dehydratase/dimerization cofactor of hepatocyte nuclear factor 1 alpha (TCF1) 2)
- Pcdh8 (protocadherin 8)
- Pcna (proliferating cell nuclear antigen)
- Pgam1 (phosphoglycerate mutase 1)
- Plac8 (placenta-specific 8)
- Polr1h (RNA polymerase I subunit H)
- Prdx4 (peroxiredoxin 4)
- Psip1 (PC4 and SFRS1 interacting protein 1)
- Psmb10 (proteasome (prosome, macropain) subunit, beta type 10)
- Ran (RAN, member RAS oncogene family)
- Rnf6 (ring finger protein (C3H2C3 type) 6)
- Rpa3 (replication protein A3)
- Rpl13a (ribosomal protein L13A)
- Rps14 (ribosomal protein S14)
- Rps18 (ribosomal protein S18)
- Rps27a (ribosomal protein S27A)
- Sarnp (SAP domain containing ribonucleoprotein)
- Sec11c (SEC11 homolog C, signal peptidase complex subunit)
- Slc1a5 (solute carrier family 1 (neutral amino acid transporter), member 5)
- Slc22a21 (solute carrier family 22 (organic cation transporter), member 21)
- Smc4 (structural maintenance of chromosomes 4)
- Snrpd1 (small nuclear ribonucleoprotein D1)
- Snrpe (small nuclear ribonucleoprotein E)
- Spcs1 (signal peptidase complex subunit 1 homolog (S. cerevisiae))
- Srsf2 (serine and arginine-rich splicing factor 2)
- Sumo1 (small ubiquitin-like modifier 1)
- Tk1 (thymidine kinase 1)
- Tmem14c (transmembrane protein 14C)
- Tmem216 (transmembrane protein 216)
- Tnfsf13 (tumor necrosis factor (ligand) superfamily, member 13)
- Tomm20 (translocase of outer mitochondrial membrane 20)
- Tomm6 (translocase of outer mitochondrial membrane 6)
- Ube2v2 (ubiquitin-conjugating enzyme E2 variant 2)
- Vpreb3 (V-set pre-B cell surrogate light chain 3)
- Wdr31 (WD repeat domain 31)
- Zbtb18 (zinc finger and BTB domain containing 18)
- Zcrb1 (zinc finger CCHC-type and RNA binding motif 1)

Down-regulated or lower (87):
- Abhd4 (abhydrolase domain containing 4)
- Ccr9 (C-C motif chemokine receptor 9)
- Actb (actin, beta)
- Actg1 (actin, gamma, cytoplasmic 1)
- Adgre1 (adhesion G protein-coupled receptor E1)
- Adora2a (adenosine A2a receptor)
- Ankrd33b (ankyrin repeat domain 33B)
- Antxr2 (anthrax toxin receptor 2)
- Anxa4 (annexin A4)
- Bglap (bone gamma carboxyglutamate protein)
- Btf3l4 (basic transcription factor 3-like 4)
- C1qb (complement component 1, q subcomponent, beta polypeptide)
- C1qtnf6 (C1q and tumor necrosis factor related protein 6)
- Ccdc91 (coiled-coil domain containing 91)
- Ccndbp1 (cyclin D-type binding-protein 1)
- Cd22 (CD22 antigen)
- Clca1 (chloride channel accessory 1)
- Cmtm6 (CKLF-like MARVEL transmembrane domain containing 6)
- Comp (cartilage oligomeric matrix protein)
- Csf3r (colony stimulating factor 3 receptor)
- Cyp4f18 (cytochrome P450, family 4, subfamily f, polypeptide 18)
- Daw1 (dynein assembly factor with WDR repeat domains 1)
- Dazap2 (DAZ associated protein 2)
- Dcaf12 (DDB1 and CUL4 associated factor 12)
- Ddit4 (DNA-damage-inducible transcript 4)
- Dus4l (dihydrouridine synthase 4 like)
- Epsti1 (epithelial stromal interaction 1)
- Fam131b (family with sequence similarity 131, member B)
- Fap (fibroblast activation protein)
- Fgfbp3 (fibroblast growth factor binding protein 3)
- Fhl1 (four and a half LIM domains 1)
- Fibin (fin bud initiation factor homolog (zebrafish))
- Frmd4b (FERM domain containing 4B)
- Fuca1 (fucosidase, alpha-L- 1, tissue)
- Fut1 (fucosyltransferase 1)
- Fxyd6 (FXYD domain-containing ion transport regulator 6)
- H2-Aa (histocompatibility 2, class II antigen A, alpha)
- H2-M9 (histocompatibility 2, M region locus 9)
- Hbb-bh1 (hemoglobin Z, beta-like embryonic chain)
- Il17ra (interleukin 17 receptor A)
- Il1b (interleukin 1 beta)
- Il1rn (interleukin 1 receptor antagonist)
- Iqgap1 (IQ motif containing GTPase activating protein 1)
- Isca1 (iron-sulfur cluster assembly 1)
- Itm2a (integral membrane protein 2A)
- Kcnb1 (potassium voltage gated channel, Shab-related subfamily, member 1)
- Klk11 (kallikrein related-peptidase 11)
- Klk1b5 (kallikrein 1-related peptidase b5)
- Lce1a1 (late cornified envelope 1A1)
- Lrg1 (leucine-rich alpha-2-glycoprotein 1)
- Mbl1 (mannose-binding lectin (protein A) 1)
- Msl1 (male specific lethal 1)
- Mtif3 (mitochondrial translational initiation factor 3)
- Mustn1 (musculoskeletal, embryonic nuclear protein 1)
- Oasl2 (2'-5' oligoadenylate synthetase-like 2)
- Paqr4 (progestin and adipoQ receptor family member IV)
- Pdcd4 (programmed cell death 4)
- Pfdn1 (prefoldin 1)
- Pi16 (peptidase inhibitor 16)
- Pidd1 (p53 induced death domain protein 1)
- Pinx1 (PIN2/TERF1 interacting, telomerase inhibitor 1)
- Pla2g7 (phospholipase A2, group VII (platelet-activating factor acetylhydrolase, plasma))
- Rab31 (RAB31, member RAS oncogene family)
- Rbm18 (RNA binding motif protein 18)
- Rnf11 (ring finger protein 11)
- Rnf32 (ring finger protein 32)
- S1pr2 (sphingosine-1-phosphate receptor 2)
- Sardh (sarcosine dehydrogenase)
- Sec31a (SEC31 homolog A, COPII coat complex component)
- Sema4d (sema domain, immunoglobulin domain (Ig), transmembrane domain (TM) and short cytoplasmic domain, (semaphorin) 4D)
- Serpina1a (serine (or cysteine) peptidase inhibitor, clade A, member 1A)
- Shisa5 (shisa family member 5)
- Slc37a2 (solute carrier family 37 (glycerol-3-phosphate transporter), member 2)
- Slc40a1 (solute carrier family 40 (iron-regulated transporter), member 1)
- Slfn4 (schlafen 4)
- Smox (spermine oxidase)
- Speer1h (spermatogenesis associated glutamate (E)-rich protein 1H)
- Stimate (STIM activating enhancer)
- Sult2b1 (sulfotransferase family, cytosolic, 2B, member 1)
- Syt9 (synaptotagmin IX)
- Tmem176a (transmembrane protein 176A)
- Txnip (thioredoxin interacting protein)
- Ube2l6 (ubiquitin-conjugating enzyme E2L 6)
- Ube2r2 (ubiquitin-conjugating enzyme E2R 2)
- Ucp2 (uncoupling protein 2 (mitochondrial, proton carrier))
- Vav2 (vav guanine nucleotide exchange factor 2)
- Ypel3 (yippee like 3)

Set: cyclophosphamide mus musculus gpl13209 gse27440 chdir
Study: GSE27440
